Organism: Homo sapiens
Source: Harmonizome dataset LINCS L1000 CMAP Signatures of Differentially Expressed Genes for Small Molecules
Set type: small molecule perturbation
Association: gene-small molecule associations by differential expression of gene following small molecule perturbation
Measurement: gene expression by L1000 assay

Increased expression (23):
ELANE MYC DDIT4 RHOBTB3 PCP4 DPYSL2 1060P11.3 ALOX5AP TMX4 H2BC8 S100A8 CDH11 FSD1 SERINC5 S100A6 CHAC1 VCAN INHBA TRIB3 ASNS VEGFA SPOCK1 PDGFRA

Decreased expression (12):
- CFB (complement factor B)
- TGFBR3 (transforming growth factor beta receptor 3)
- IFI6 (interferon alpha inducible protein 6)
- RPS4Y1 (ribosomal protein S4 Y-linked 1)
- FXYD1 (FXYD domain containing ion transport regulator 1)
- FGFR3 (fibroblast growth factor receptor 3)
- MFAP4 (microfibril associated protein 4)
- TUBB6 (tubulin beta 6 class V)
- IFI27 (interferon alpha inducible protein 27)
- COL6A2 (collagen type VI alpha 2 chain)
- ZNF586 (zinc finger protein 586)
- LUC7L3 (LUC7 like 3 pre-mRNA splicing factor)

Set: BRD-K62970326_-666_MCF7_6.0_h_10.0_um
